GRK6 knockdown 96h HEPG2
Homo sapiens, Enrichr library L1000 Kinase and GPCR Perturbations

Set type: genes differentially expressed after knockdown, knockout, mutation or overexpression of the named gene
Resource: https://clue.io/

Up-regulated or higher (300):
FGF3, ZNF780B, WNT3, ZNF480, IQCH, INSRR, ATXN3L, CFAP46, HELZ, PLEKHM1, BZW2, SERPINF2, NDOR1, LGALS13, GPM6A, PCDH11Y, CLCN7, TUBB7P, RAB11B, DTNA, RPL6, APOE, XIST, CCDC81, NAB2,
CYP2U1, HCG9, GPX5, ADGRL4, PKP2, CCDC87, ZNF440, LOC100287387, IBA57, NCKIPSD, TRMT61A, LOC389906, DNAH3, DDX11, HTR1B, ZNF571, FBXL18, MYOM2, WNK1, PRPF40A, DIP2A, CHST5, CYP2D6, MAP9, USP39,
CABIN1, SPRR3, STK10, TIAM2, SCN2A, IFNA1, IFT54, CCDC57, CDH13, TUB, C5AR2, SLFN12, INHBC, CACNA1E, NEUROG1, CXCL2, FGFR2, MYF5, HLA-DOA, FLT1, CHRM4, ATG5, PAX2, THAP3, HAB1,
FBXO22, TCTN1, TDRD12, H3C12, APC2, G3BP1, DLGAP1, LINS1, GRM8, DOC2B, FGF20, LSM4, C3orf36, MOB3B, PSMD5, MUC6, PRDM11, CTNND2, HOXA11, TULP2, MTRF1L, TPRA1, CAPN11, ARHGEF15, ARVCF,
ZBED4, TEX13B, DUSP21, ZSCAN2, RBPJL, KCNE2, CHRNG, CCHCR1, SLC25A30, CYP2A7P1, DHX34, ERICH1, GNL3L, TGFB2, NEU2, XRCC3, SLC14A2, EPM2A, SIPA1L1, PAX1, ZNF12, EMX1, CNOT4, KIF17, NRXN2,
MBTD1, NOC2L, BAIAP2L2, VPS41, PFDN6, TRPC5, GINS4, KCNQ2, CCZ1B, TIMM17B, GARNL3, SH3GL3, KRT8, KIF25-AS1, HCRTR2, HEMK1, SHANK1, ASMTL-AS1, PRLH, KIR2DL4, GDF15, CDADC1, CFAP410, IGSF9B, RFX1,
NGB, VWA5A, XRCC6, NBR2, CDX4, PPP2CA, MCM4, PIGG, CCDC134, GAD1, VRTN, KCTD14, NOX1, PPBPP2, TIGD6, GUCY1A2, RNF17, PDYN, KCNK13, GRB10, FAM76A, EPB41L4A-DT, PRR34, DPP3, PAIP1,
DRC11, IKBKB, CRIM1, SAMD14, BAIAP3, TBL1Y, PREP, UBE2L6, GNRH2, FOXP3, MED16, KTN1, KCNJ5, ICOSLG, RFX3, ESPN, TMEM39B, IL21, ZNF205-AS1, PRCC, MAGEC1, KCNK10, GJA8, CREB3L1, SLC8A1,
YAP1, SSX7, PCDHB6, PHF20, RBBP9, POLR1E, TACR1, LIN37, LOC100131532, LAMB4, TAS2R3, MALT1, RGS12, CHRM5, CRYBA1, TMSB4Y, RHPN1-AS1, PSKH1, OBSCN, GRIK5, APAF1, PPP5C, NR4A3, AKIP1, GAD2,
GTF2H3, LCOR, KAT6A, ZNF768, PDE6B, RRAGB, CHEK1, COQ3, PSG5, TNP2, GNG13, ZNF549, TAF11, UFL1, ULK1, HOXB6, GSTCD, OPHN1, SATB2, SLC11A1, TAF4, SYF2, MAGIX, CEACAM21, PDHA2,
PDPR, LOC51145, ZNF34, FLJ11292, KCNC1, VRK3, POU4F3, FN3K, ODAD2, OPN1SW, GNL3LP1, AP1M2, CBX2, SCN8A, FAM90A1, ZBTB17, LY6G6E, PIBF1, ZBTB44, OR1G1, MAPK4, IL25, NPBWR2, SAMSN1, PPP1R13B,
TEX11, G6PC2, AFG2B, GPR63, RGS6, SIRT5, RIN2, ADNP, ATP2B3, SNORA21, KIF25, SPIDR, MRE11, MBD2, STRN, HNRNPM, GABRD, IL17A, KIR3DL1, CMKLR1, IDH3B, ATP2B2, ATP6V1C1, TTF1, AFDN

Down-regulated or lower (300):
H2BC12, DSC3, LRRC8E, CA5B, ARHGEF10L, ATXN7L1, RASA1, PACC1, RHAG, TOMM70, NHEJ1, CYREN, CASZ1, STIM1, ACOX1, KRT6B, RPL39, ARHGEF5, RPS3, KEL, IP6K1, PRSS53, MPZL2, CCR10, CASP7,
HDAC1, EIF5, PHF8, PPP2R2D, ARMCX5, PFDN1, USP8, CASKIN2, SPAST, SCP2, S100A12, NRP2, HSPA9, DIS3, SNTB2, CDC37L1, RSRC1, NOL6, USF2, EZH2, PLCG1, SQSTM1, ADH7, HIGD1A, NEUROG3,
PHKA1, KAT6B, ITPR3, S100A13, CLN5, USP48, GGPS1, ATP1B1, GABRG3, LBR, IL9, SEC24C, TMEM106B, RORA, PDE8A, GRN, RAB3D, SLC37A4, KRTAP5-9, RHOV, MID1IP1, SC5D, SLC61A1, ARHGEF11, FXR2,
RNF11, USP6NL, ERMP1, ADCY1, FBXO7, PCNA, HEATR3, SRP54, CTSL, SLC35F5, APPL1, SIGLEC5, MOS, SF3A3, CR2, KRT33B, LCAT, ARPP19, BIRC5, KIF20B, SPAG7, PACS2, ADPRM, FAM186A, ZNF282,
NOL9, KCNJ6, CPLX2, MLLT10, ALOXE3, CDK4, SMPD1, SMARCA2, ASF1B, PPARG, RNH1, PPIA, TMEM33, USP11, RBM28, CHST11, CPEB3, SMURF1, HERC3, CDA, EDEM1, GNS, IST1, DPY19L1P1, ZNF75D,
ABCB4, TCP10L3, LY6G6C, OCRL, TRMT13, KCNC2, EFCAB14, KARS1, XBP1, MFAP3L, TRAPPC10, CDCA3, PPP4R1, NAA38, DUS4L, SPCS3, KLF10, IFT46, RABIF, PRG4, NOCT, SH2D2A, TOM1, TMED5, SEC23A,
SCGB2A1, RBM34, SGCB, GSAP, DEFB4A, IHH, NUDT4, ARHGEF26, AMELX, ENTPD6, CRYZ, ATP6V1B2, HPS5, POLR2D, PAK4, ARHGEF16, TMEM109, CASC3, GAB1, DYNLL1, RNASE4, RPS15A, FSTL3, ITCH, KLK15,
TBC1D19, IFT122, ZDHHC18, SEMA3G, SF3B3, ZMYM5, SCTR, TAOK2, SEMA4G, SLC7A5, ZFP64, CSTB, CHST2, SPHK2, GTF2I, LOC730227, SRGAP2, VPS13D, SUN2, ARL6IP1, ROM1, STK24, BAG1, RALB, SLC16A5,
ACSL3, HSD17B10, CYB561D2, CNP, CASR, RPS12, MBNL1, MRPS18A, INSL4, SND1, ANKRD36, ZFX, MPP3, ARHGEF1, ATMIN, LHX5, TBC1D15, S100A6, EIF4EBP2, NRF1, GEMIN4, MEPCE, GCHFR, PROSER1, GPR35,
MARCHF7, BLVRA, DCTN2, HIPK3, POU4F1, CAST, TCF3, CCDC7, PURG, IDH3A, E2F6, CENPT, MINDY2, TPST1, AURKAIP1, SDF4, CLTC, MYO1A, HSPA8, SDHB, ADCY9, UFC1, PLEKHA4, SLC25A14, TYROBP,
SETD2, PSME3, CDR2, BARX2, RCE1, TRIM17, BORCS8, PKMYT1, GOSR2, SLC25A40, MED22, ARF4, SCCPDH, FMO2, GPR25, GRAP2, ADAM5, GSTP1, GATA2, NUP85, GDPD3, ERBB2, NUP205, EZH1, HIRIP3,
FOXN1, PSMC2, ANAPC13, DENND4B, HROB, ICAM1, COL4A4, SLC11A2, TRPV1, HOXC13, PUM2, STIMATE, GFRA2, CLDN9, KDELR2, KCNH1, MICA, PCBP3, TMEM11, DCAF7, PRSS1, PRPH, RPS26, FAM53B, MON2
